Organism: Homo sapiens
Source: CM4AI KOLF21J CRISPRi Gene Perturbation Atlas, Harmonizome

Up-regulated genes (287):
ABCG4, ABHD18, ACCS, ACP7, ADGRD2, ADGRG2, AKR1B15, ALDOB, ALX4, ANGPT1, ANGPTL4, ANO3, ANXA13, ARHGAP15, ARHGAP20, ARHGEF33, ARHGEF38, ARL5C, ARSH, ASIC4, ASMT, ATP6V0B, ATPAF2, AVPR1A, AVPR1B,
BCL2L12, BMP8B, BRCA2, BZW1, C14orf132, C16orf86, C1orf87, C1QL3, C2CD4B, C6orf118, CASR, CATSPER3, CATSPERD, CCDC178, CCNB1IP1, CD160, CD5, CDH12, CDKN1A, CER1, CFAP119, CFAP65, CGN, CHL1, CHMP1B,
CHRFAM7A, CIBAR2, CKB, CLDN5, CLEC1A, CMKLR2, CNR1, COPG1, CPLANE2, CPSF4L, CRH, CRIPTO, CSTA, CT55, CXCR6, CYGB, CYP27B1, CYP46A1, DAW1, DAZAP2, DCX, DDTL, DKK1, DLGAP3, DMKN,
DNAI7, DOC2B, DOK6, DOK7, DPCD, DQX1, DRC1, DUSP13B, DUSP22, EFCAB3, EGFLAM, EMCN, ERAS, ETV3L, EXOSC7, FAM163A, FAM186B, FAM187B, FAM209B, FBXO32, FCAR, FOXA2, GABRR1, GADL1, GAS2,
GATA3, GATA5, GBP4, GFAP, GGACT, GH2, GLUD2, GNAZ, GNPAT, GOLGA6A, GPAM, GPAT3, GPR61, GRAPL, GREP1, GRHPR, GSTP1, GXYLT1, H2AC1, H3C4, HBM, HCLS1, HEBP1, HLA-DOB, HMGB1,
HMX2, IER3, IKZF3, IL17D, IL22RA1, IL5, IL5RA, ILDR2, INSRR, ISL1, ISLR2, ITGB3, ITIH2, IZUMO1, KCNE1, KCNK15, KCTD12, KLF9, KLK12, KLK15, KLRK1, LAG3, LHFPL7, LIF, LIMS3,
LOX, LST1, MATCAP1, MEIKIN, MOBP, MPZL2, MRPL44, MRPL54, MST1R, MYF6, NELL1, NHLRC4, NIM1K, NME3, NOTO, NPM2, NUDT1, NXPH3, OOSP1, OOSP3, OPRL1, OR1L4, OR2AT4, OR4M2, OR52N2,
OR7C1, OSTC, OVOL3, P2RX1, P2RY8, PADI1, PARP1, PARP10, PATE2, PCDHA8, PCDHB11, PDK1, PELI1, PELI3, PENK, PGR, PLAAT4, PLB1, PLIN4, PMIS2, PON1, POTEI, PPP1R3G, PRDM7, PRSS50,
PSMA3, PTGER2, R3HDML, RAD1, RAD21L1, RASL10A, RCVRN, RERG, RGS8, RNF13, RNF17, RNF183, RNF185, RPS24, RRH, RTBDN, SAE1, SALL3, SCARA5, SCIMP, SCIN, SCN10A, SDCBP, SECTM1, SERPINA5,
SFRP5, SH3BGRL3, SLC22A14, SLC39A1, SLC60A1, SNTB1, SP140L, SPAG6, SPAM1, SPATA25, SPATA9, SPMAP2L, SPMIP9, SPOCD1, SPOCK2, SRI, SRMS, SRP9, STARD6, STEAP1B, STKLD1, SYNE4, SYNPO, TBC1D10C, TBPL2,
TCF21, TEX19, TEX48, TIMM17A, TMBIM6, TMEM14C, TMPRSS12, TNFRSF18, TNFRSF19, TOMM6, TRAPPC4, TRIM63, TRMT10A, TRPC5OS, TRPM1, TRPM2, TUBA3D, UNC119B, UNC93A, UPK3B, UPK3BL2, UTS2B, VAMP4, VWA5B2, WNT9B,
WWC1, XPO5, XPO7, ZC2HC1B, ZEB2, ZNF431, ZNF534, ZNF556, ZNF672, ZNF677, ZNF705D, ZNF862

Silenced gene: C11orf54
